Gene list: GSE207582 2 V 3 TESTOSTERONE MOUSE
Species: Mus musculus
Database: Enrichr library RummaGEO DrugPerturbations 2025
Study: GSE207582
Set type: genes differentially expressed after treatment with a drug or compound
Resource: https://rummageo.com/

Up-regulated or higher (34):
Adgrg6, Ass1, Atp1b1, B4galnt2, Cacna1i, Csdc2, Dnase1l2, Dpf1, Eva1c, Gaa, Golm2, H2az2, Hmgn3, Kcnh2, Kcnn4, Kcnq1, Ldlrad4, Lratd2, Man2a1, Mxra8, Olfml3, Pitpnm2, Plekhs1, Pou6f1, Raly,
Raver2, Rcn1, Rftn2, Ror2, S100a10, Slc40a1, Spc25, Sptb, Tmem238l

Down-regulated or lower (30):
Prr14l Tmem45a Depdc5 Ankrd22 Cgn Nxpe4 Pde3a Fmo3 Hoxa13 St3gal5 Ggta1 Trim36 Sgpp1 Rassf6 Nxpe2 Serpinb11 Wscd1 Col6a3 Caln1 Dach1 Nek10 Tlr5 Angpt2 Grik2 Esyt3
Piezo2 Plxna3 P2rx6 Slc39a8 Kel
